Ropivacaine (hydrochloride monohydrate)_RPMI-7951
Homo sapiens, Harmonizome dataset Tahoe Therapeutics Tahoe 100M Perturbation Atlas

Ropivacaine (hydrochloride monohydrate) perturbation in RPMI-7951 cell line (Tahoe Therapeutics)

Set type: drug perturbation
Association: gene-drug perturbation associations by differential expression of gene following drug perturbation
Measurement: gene expression by RNA-seq

Increased expression (100):
- STC1 (stanniocalcin 1)
- UBC (ubiquitin C)
- AHNAK (AHNAK nucleoprotein)
- GBE1 (1,4-alpha-glucan branching enzyme 1)
- NAMPT (nicotinamide phosphoribosyltransferase)
- PLOD2 (procollagen-lysine,2-oxoglutarate 5-dioxygenase 2)
- EEF2 (eukaryotic translation elongation factor 2)
- SMAD3 (SMAD family member 3)
- SFPQ (splicing factor proline and glutamine rich)
- ENO1 (enolase 1)
- HSP90AB1 (heat shock protein 90 alpha family class B member 1)
- DOCK5 (dedicator of cytokinesis 5)
- CEMIP (cell migration inducing hyaluronidase 1)
- CD44 (CD44 molecule (IN blood group))
- JUN (Jun proto-oncogene, AP-1 transcription factor subunit)
- SPTBN1 (spectrin beta, non-erythrocytic 1)
- EIF2AK2 (eukaryotic translation initiation factor 2 alpha kinase 2)
- ZNF292 (zinc finger protein 292)
- UBR5 (ubiquitin protein ligase E3 component n-recognin 5)
- RUNX1 (RUNX family transcription factor 1)
- FLNB (filamin B)
- ARRDC3 (arrestin domain containing 3)
- NFATC2 (nuclear factor of activated T cells 2)
- PLEKHA4 (pleckstrin homology domain containing A4)
- CALU (calumenin)
- PPFIBP1 (PPFIB scaffold protein 1)
- MAP2K1 (mitogen-activated protein kinase kinase 1)
- RPS27A (ribosomal protein S27a)
- MLPH (melanophilin)
- PTPRF (protein tyrosine phosphatase receptor type F)
- IQCJ-SCHIP1 (IQCJ-SCHIP1 readthrough)
- RBPJ (recombination signal binding protein for immunoglobulin kappa J region)
- YEATS2 (YEATS domain containing 2)
- P4HA1 (prolyl 4-hydroxylase subunit alpha 1)
- PCBP2 (poly(rC) binding protein 2)
- NGLY1 (N-glycanase 1)
- SLC6A6 (solute carrier family 6 member 6)
- ARHGAP35 (Rho GTPase activating protein 35)
- PDIA4 (protein disulfide isomerase family A member 4)
- INSIG2 (insulin induced gene 2)
- IMMP2L (inner mitochondrial membrane peptidase subunit 2)
- AFAP1 (actin filament associated protein 1)
- ZEB2 (zinc finger E-box binding homeobox 2)
- HUWE1 (HECT, UBA and WWE domain containing E3 ubiquitin protein ligase 1)
- PARP12 (poly(ADP-ribose) polymerase family member 12)
- SPRED1 (sprouty related EVH1 domain containing 1)
- ATP13A3 (ATPase 13A3)
- IFI44L (interferon induced protein 44 like)
- FAM20C (FAM20C golgi associated secretory pathway kinase)
- WAC (WW domain containing adaptor with coiled-coil)
- SEC24A (SEC24 homolog A, COPII component)
- EMP1 (epithelial membrane protein 1)
- COL7A1 (collagen type VII alpha 1 chain)
- EIF3B (eukaryotic translation initiation factor 3 subunit B)
- BBS9 (Bardet-Biedl syndrome 9)
- DCBLD2 (discoidin, CUB and LCCL domain containing 2)
- JARID2 (jumonji and AT-rich interaction domain containing 2)
- TNKS (tankyrase)
- TOP1 (DNA topoisomerase I)
- SUPT5H (SPT5 homolog, DSIF elongation factor subunit)
- TNIK (TRAF2 and NCK interacting kinase)
- AFDN (afadin, adherens junction formation factor)
- TRIO (trio Rho guanine nucleotide exchange factor)
- RNF24 (ring finger protein 24)
- TBC1D5 (TBC1 domain family member 5)
- COL5A1 (collagen type V alpha 1 chain)
- VIRMA (vir like m6A methyltransferase associated)
- ZNF148 (zinc finger protein 148)
- RTN4 (reticulon 4)
- EPSTI1 (epithelial stromal interaction 1)
- PTK2 (protein tyrosine kinase 2)
- PARP4 (poly(ADP-ribose) polymerase family member 4)
- PABPC1 (poly(A) binding protein cytoplasmic 1)
- RBM39 (RNA binding motif protein 39)
- HIVEP3 (HIVEP zinc finger 3)
- KMT2E (lysine methyltransferase 2E (inactive))
- OGT (O-linked N-acetylglucosamine (GlcNAc) transferase)
- MAP4K4 (mitogen-activated protein kinase kinase kinase kinase 4)
- VPS41 (VPS41 subunit of HOPS complex)
- TPM3 (tropomyosin 3)
- UTRN (utrophin)
- CAMTA1 (calmodulin binding transcription activator 1)
- SPDYA (speedy/RINGO cell cycle regulator family member A)
- MKLN1 (muskelin 1)
- AKT3 (AKT serine/threonine kinase 3)
- MYOF (myoferlin)
- MYCBP2 (MYC binding protein 2)
- LOX (lysyl oxidase)
- ZC3H11A (zinc finger CCCH-type containing 11A)
- SOD2 (superoxide dismutase 2)
- PALM2AKAP2 (PALM2 and AKAP2 fusion)
- PPME1 (protein phosphatase methylesterase 1)
- NT5E (5'-nucleotidase ecto)
- NBAS (NBAS subunit of NRZ tethering complex)
- ECE1 (endothelin converting enzyme 1)
- TNRC6A (trinucleotide repeat containing adaptor 6A)
- PACS1 (phosphofurin acidic cluster sorting protein 1)
- ZNF638 (zinc finger protein 638)
- CTNNA1 (catenin alpha 1)
- OAS3 (2'-5'-oligoadenylate synthetase 3)

Decreased expression (100):
VIM, HLA-B, FTL, FN1, B2M, COL1A2, SPARC, TPT1, PTMA, IER3, RPL35A, COL1A1, GAPDH, HSPA5, HLA-A, IFI6, RPS6, RPLP1, COL6A2, P4HA2, COL6A1, RPL31, TFPI2, HLA-C, PLOD1,
CDH13, LGALS1, TIMP3, PKM, PDE4D, IFITM3, ZC3HAV1, CAVIN1, S100A9, ACTG1, TGFBI, KCNMA1, PPIB, RPL37A, LOC102724023, GNAS, RPS19, RABGEF1, EGR1, S100A6, TPM4, INSIG1, FLOT1, IFIH1, CD63,
RPL34, SERPINE2, RPLP2, TMSB10, LOXL2, HSP90B1, VCL, S100A10, CST3, RPL23, STAU1, RALY, NREP, CALM2, SQSTM1, TIMP1, KYNU, YWHAB, SFTPA2, DLG1, CTSL, COL5A3, THY1, ENO2, RPS25,
ZHX2, BTG1, FRMD4A, RPL32, LMNA, ARPC2, IFI16, IGFBP5, RPL30, INTS6, ADM, LRRC23, EIF4G3, RPS21, TMED9, UBE2E2, RPL11, ZBTB38, COL4A1, CRABP2, ITGA1, ZEB1, F3, HIF1A, RAB7A
